B-cell chronic lymphocytic leukaemia/small lymphocytic lymphoma C0023458 human GSE8835 sample 194
Homo sapiens, Enrichr library Disease Perturbations from GEO

Study: GSE8835
Set type: genes differentially expressed in disease samples or models against controls
Resource: http://www.ncbi.nlm.nih.gov/geo/

Up-regulated or higher (228):
ACTR2, AHNAK, ANXA2, ANXA6, AP2B1, ARF6, ARL6IP5, ARPC1B, ATP1B3, ATP5F1E, ATP5IF1, ATP5MC2, ATP5PD, ATP6V0E1, C6orf62, CAPZB, CCL4, CCL5, CD19, CD2, CD24, CD27, CD3D, CD3G, CD52,
CD74, CD79A, CDC42SE1, CDIPT, CDK14, CKAP4, CLIC1, CNBP, COTL1, COX6A1, COX6B1, COX7C, CST7, CTSH, CXCR4, CYFIP2, DBI, DEFA3, DEFA4, DUSP1, DYNLL1, EDF1, EEF1B2, EEF1G, EEF2,
EIF1, EIF3CL, EIF3I, ELANE, ENC1, ENO1, ERP29, FAM117A, FAM53B, FAU, FCMR, FCRL2, FLNA, FMOD, GANAB, GLO1, GMFG, GZMA, GZMH, GZMK, H3P6, HBA1, HBB, HDAC1, HIGD2A,
HINT1, HLA-DMA, HLA-DMB, HLA-DPA1, HLA-DPB1, HLA-DQA1, HLA-DRA, HLA-DRB1, HLA-DRB5, HLA-J, HMGN2, HNRNPA2B1, HNRNPC, HNRNPF, IER5, IGHV4-31, IGLV4-60, IL10RA, IL32, IL4R, IRAG2, IRF8, ISG20, JUNB, KCNN4,
KLF2, KRT10, LOC100133583, LOC100133862, LTA4H, LTB, MAL, MKNK2, MS4A1, MT2A, MZT2A, NCK2, NDUFA1, NDUFA10, NDUFB2, NFKBIA, NOSIP, NR4A2, NSA2, OAZ1, PARK7, PCBP1, PFN1, PGAM1, PHB2,
PMAIP1, PNRC1, POU2AF1, PPA1, PPIA, PPP1CA, PPP1CC, PRDX1, PRKCB, PRMT1, PSMC5, PTGER4, PTP4A2, RAC2, RACK1, RAN, RETREG3, RHOA, RPL10A, RPL11, RPL12, RPL13, RPL14, RPL15, RPL18,
RPL18AP3, RPL24, RPL26, RPL28, RPL3, RPL30, RPL32, RPL35, RPL36, RPL36A, RPL36AL, RPL37, RPL38, RPL4, RPL5, RPL6, RPL7A, RPL9, RPLP2, RPS11, RPS15, RPS16, RPS19, RPS2, RPS21,
RPS25, RPS26, RPS27, RPS27L, RPS4X, RPS6, RPS7, RPS8, RPS9, RPSA, RUBCNL, S100A6, SEC31B, SET, SF3B5, SH3BP5, SLC25A6, SNHG32, SNURF, SOD1, SPCS1, SUN2, SYNGR2, TAGLN2, TARP,
TCEA1, TCF4, TCL1A, TMA7, TMBIM6, TMSB10, TNFAIP3, TNFAIP8, TOMM6, TOMM7, TRAC, TRAJ17, TRBC1, TRGC2, TRMT5, TSC22D3, TUBA4A, TXNIP, UGCG, UQCR10, UQCRH, VOPP1, XIST, YBX3, YWHAB,
ZBTB38, ZFP36, ZNF394

Down-regulated or lower (372):
NUCLEOLIN, CELF2, GOLGA8A, LPXN, ZC3HAV1, LIMD2, IGKC, DDX39B, NACA, POLR2B, CMTM6, CRLF3, DDX5, SATB1, HLA-A, RGCC, PSAP, EVL, TRDV3, FIS1, SERPINA1, SLC38A1, ACTB, SETD5, AUTS2,
SRPRA, TRIP12, GOLGA8B, SRSF7, SF1, ATXN7, HMGN1, MARCHF6, SPON2, NKG7, EML4, CNOT7, DHX15, IGHG2, NLRP1, EIF3G, PCNP, RUNX3, BTG1, PPIB, TAF10, HLA-C, VIM, EIF4A1, RPL8,
HGS, SEPTIN6, RPL29, SRSF5, H2AC19, DDX21, LSP1, PJA2, FNBP4, CDKN1B, SAT1, TGFBR2, HECA, FTH1P5, RUNX1-IT1, ARPC5L, DYNLT3, MAP3K3, TRIM22, RPS4Y1, WARS1, HSPA8, PHF11, HOPX, RPF1,
KLRD1, UBP1, ARMCX3, TENT4A, JCHAIN, CD7, SLC25A36, ATG2A, GZMB, ITM2B, ELF1, HNRNPA1, GSTM2, HNRNPA1P10, GOLGA8H, RPL23A, FMNL1, DDX39A, GNLY, CAP1, PI4KAP1, NPIPB5, TUBA1C, CST3, UXT,
OSBPL8, SRGN, SEMA4D, CCNL1, HMGB1, CD44, TLE5, HMGN3, SSR4, FNIP1, HNRNPH3, RPLP0, HLA-G, FTH1, CD48, XPO1, TPR, CNNM3, ARHGDIA, FXYD5, NAP1L1, DNAJB1, JAK1, DDX17, GIMAP5,
EVI2A, TBC1D15, RPS27A, LCP1, FAM193B, IL2RB, PTMA, USP3, HSPA1A, DDX24, SORL1, LEPROTL1, CD3E, PDE4B, LAPTM5, CRIP1, FOSB, RAP1B, RPL34, IGKV3D-15, PRRC2B, IFNGR1, KAT6A, SDCBP, CYLD,
CLEC2B, LUC7L3, WBP11, RNF44, SARAF, RPL41, HIF1A, GPRASP1, RBMS1, NBPF15, DPP8, MSN, DENND10, ANXA1, GDI1, NBPF10, HNRNPK, TPP2, BIRC2, RPS3, ZNF207, SRSF4, RNF103, YTHDC1, CALR,
ARHGAP15, EIF4A2, GNAS, YWHAZ, SPOCK2, RBM39, PRPF40A, COPB1, OGT, RASGRP1, CAPNS1, ZAP70, HNRNPU, IGLV2-23, NOTCH2NLA, STAT1, WAC, TGFB1, LDHB, UBA1, CCR7, HIPK1, RBM25, SRSF2, RPL10,
USP16, ALOX5AP, DARS1, KDM5D, H3-3B, HSPD1, PRF1, KLRC1, HSP90AA1, JOSD1, NKTR, SASH3, TRIM38, QRICH1, TSPYL2, TTC3, PKD1P1, ARL4C, POLR3E, PPBP, NUP153, CLIC3, CCNI, SAMSN1, HYOU1,
NPIPA1, TNIK, SLC38A2, PER1, RPL23, CSDE1, SLC25A3, SREK1, CLUHP3, DDX3Y, IGK, UCP2, CRTC3, ID2B, NPC2, CALM2, SCAF11, LRRN3, KDM5A, IL18RAP, ABLIM1, PTPRC, MYBL1, ATP1A1, RELA,
USP47, RPL19, ARGLU1, PIK3R1, GCC2, IRF1, RHOG, IFITM1, KRAS, HSPA5, RBL2, RPS23, DGKA, HELZ, NXF1, MAN2A1, RPS14, CORO1A, EZR, BRD2, LST1, SMCHD1, DYNLT1, XBP1, LGALS1,
LGALS3, RORA, ARPC2, PRKX, TAB2, IGLV1-44, RGPD6, VAPA, HCLS1, BLOC1S5, GOLGA7, MBNL1, GSTK1, HERC1, STRAP, RANBP2, LDHA, FBXO7, TYROBP, RPL39, PRRC2C, SNRK, MKRN1, LAPTM4A, RBPJ,
ANKRD36B, ENTPD4, RPS15A, MAP7D1, IL7R, PHIP, TUG1, HLA-E, PGGHG, DNAJB14, RPS3A, ZNF331, ARID5A, BNIP3L, RTN4, PHF1, KLHDC2, EFHD2, STAT4, TCIRG1, PABPC1, JUND, RNF138, KDM3A, ITK,
RUFY2, CRYBG1, FCER1G, SRRM2, DGKD, NR3C1, DCTN6, HLA-B, ATP6V0C, GBP2, MYO1F, CX3CR1, H1-10, KLRB1, GIMAP4, NCOA4, R3HDM4, NBPF14, YPEL5, PPM1A, DUSP8, FYN, MORF4L2, RPS18, STAG2,
S100A10, IQSEC1, FOXO1, BMAL1, DDX47, GABARAP, TPT1, NELL2, RGPD8, UBE2D3, TARDBP, VAMP2, RPS29, KLRF1, HLA-F, MYH9, CYAT1, PSME1, POM121C, LUC7L2, MINK1, CHD1
